Canagliflozin (hemihydrate)_A549
Homo sapiens, Harmonizome dataset Tahoe Therapeutics Tahoe 100M Perturbation Atlas

Canagliflozin (hemihydrate) perturbation in A549 cell line (Tahoe Therapeutics)

Set type: drug perturbation
Association: gene-drug perturbation associations by differential expression of gene following drug perturbation
Measurement: gene expression by RNA-seq

Increased expression (100):
- FTH1 (ferritin heavy chain 1)
- FTL (ferritin light chain)
- BHLHE40 (basic helix-loop-helix family member e40)
- GOLGA4 (golgin A4)
- HILPDA (hypoxia inducible lipid droplet associated)
- RPS7 (ribosomal protein S7)
- S100A6 (S100 calcium binding protein A6)
- SRP54 (signal recognition particle 54)
- MORF4L2 (mortality factor 4 like 2)
- DDIT4 (DNA damage inducible transcript 4)
- DHRS7 (dehydrogenase/reductase 7)
- RABGEF1 (RAB guanine nucleotide exchange factor 1)
- ACBD3 (acyl-CoA binding domain containing 3)
- PDGFA (platelet derived growth factor subunit A)
- TTC3 (tetratricopeptide repeat domain 3)
- BZW1 (basic leucine zipper and W2 domains 1)
- MINDY2 (MINDY lysine 48 deubiquitinase 2)
- MON2 (MON2 regulator of endosome-to-Golgi trafficking)
- KDELR1 (KDEL endoplasmic reticulum protein retention receptor 1)
- C1D (C1D nuclear receptor corepressor)
- VEZT (vezatin, adherens junctions transmembrane protein)
- RPL13A (ribosomal protein L13a)
- RPL17-C18orf32 (RPL17-C18orf32 readthrough)
- RPS27L (ribosomal protein S27 like)
- RPS27 (ribosomal protein S27)
- NFAT5 (nuclear factor of activated T cells 5)
- EIF2S2 (eukaryotic translation initiation factor 2 subunit beta)
- HM13 (histocompatibility minor 13)
- PNISR (PNN interacting serine and arginine rich protein)
- CD68 (CD68 molecule)
- NOP58 (NOP58 ribonucleoprotein)
- GOLGA2 (golgin A2)
- GPBP1 (GC-rich promoter binding protein 1)
- MMAB (metabolism of cobalamin associated B)
- ARIH1 (ariadne RBR E3 ubiquitin protein ligase 1)
- SEC62 (SEC62 preprotein translocation factor)
- SEPTIN2 (septin 2)
- RNASEH2A (ribonuclease H2 subunit A)
- CEBPB (CCAAT enhancer binding protein beta)
- WDR43 (WD repeat domain 43)
- ZBTB43 (zinc finger and BTB domain containing 43)
- RPL36 (ribosomal protein L36)
- RPL18 (ribosomal protein L18)
- BDP1 (BDP1 general transcription factor IIIB subunit)
- DDX18 (DEAD-box helicase 18)
- LAMB3 (laminin subunit beta 3)
- RAB6A (RAB6A, member RAS oncogene family)
- PGM3 (phosphoglucomutase 3)
- RNMT (RNA guanine-7 methyltransferase)
- SURF4 (surfeit 4)
- ATXN2L (ataxin 2 like)
- SNX3 (sorting nexin 3)
- AKAP9 (A-kinase anchoring protein 9)
- SREBF2 (sterol regulatory element binding transcription factor 2)
- TMEM41B (transmembrane protein 41B)
- MPHOSPH10 (M-phase phosphoprotein 10)
- SUCO (SUN domain containing ossification factor)
- DNAJC25 (DnaJ heat shock protein family (Hsp40) member C25)
- LAMA5 (laminin subunit alpha 5)
- ERLEC1 (endoplasmic reticulum lectin 1)
- ITSN2 (intersectin 2)
- FA2H (fatty acid 2-hydroxylase)
- ZCCHC7 (zinc finger CCHC-type containing 7)
- SEC22A (SEC22 homolog A, vesicle trafficking protein)
- SEC24A (SEC24 homolog A, COPII component)
- RPLP0 (ribosomal protein lateral stalk subunit P0)
- TBC1D10A (TBC1 domain family member 10A)
- WDR45B (WD repeat domain 45B)
- RRP12 (ribosomal RNA processing 12 homolog)
- ANGPTL4 (angiopoietin like 4)
- GNL2 (G protein nucleolar 2)
- EIF5B (eukaryotic translation initiation factor 5B)
- GRB2 (growth factor receptor bound protein 2)
- SIRT2 (sirtuin 2)
- SCD (stearoyl-CoA desaturase)
- ENTPD7 (ectonucleoside triphosphate diphosphohydrolase 7)
- PDXDC1 (pyridoxal dependent decarboxylase domain containing 1)
- DNAJC10 (DnaJ heat shock protein family (Hsp40) member C10)
- KMT2E (lysine methyltransferase 2E (inactive))
- CCDC174 (coiled-coil domain containing 174)
- DAPK3 (death associated protein kinase 3)
- CHMP5 (charged multivesicular body protein 5)
- DHX36 (DEAH-box helicase 36)
- PFN1 (profilin 1)
- USP37 (ubiquitin specific peptidase 37)
- RAB7A (RAB7A, member RAS oncogene family)
- SPTY2D1 (SPT2 chromatin protein domain containing 1)
- POLR3D (RNA polymerase III subunit D)
- PRRC1 (proline rich coiled-coil 1)
- TNPO3 (transportin 3)
- COQ10B (coenzyme Q10B)
- FOSB (FosB proto-oncogene, AP-1 transcription factor subunit)
- CIRSR (corepressor of RBPJ and splicing regulator)
- CLPTM1 (CLPTM1 regulator of GABA type A receptor forward trafficking)
- MYC (MYC proto-oncogene, bHLH transcription factor)
- RAB18 (RAB18, member RAS oncogene family)
- PSMA7 (proteasome 20S subunit alpha 7)
- RPL21 (ribosomal protein L21)
- NUP54 (nucleoporin 54)
- CAVIN1 (caveolae associated protein 1)

Decreased expression (100):
- PDE4D (phosphodiesterase 4D)
- GAPDH (glyceraldehyde-3-phosphate dehydrogenase)
- AKAP12 (A-kinase anchoring protein 12)
- UBC (ubiquitin C)
- PDE10A (phosphodiesterase 10A)
- SMAD3 (SMAD family member 3)
- ACTG1 (actin gamma 1)
- ASPH (aspartate beta-hydroxylase)
- KYNU (kynureninase)
- ARHGAP26 (Rho GTPase activating protein 26)
- FNDC3B (fibronectin type III domain containing 3B)
- TM4SF1 (transmembrane 4 L six family member 1)
- AHNAK (AHNAK nucleoprotein)
- ITGB1 (integrin subunit beta 1)
- SPTBN1 (spectrin beta, non-erythrocytic 1)
- TXNRD1 (thioredoxin reductase 1)
- CRIM1 (cysteine rich transmembrane BMP regulator 1)
- ANXA2 (annexin A2)
- THSD4 (thrombospondin type 1 domain containing 4)
- EFNA5 (ephrin A5)
- HNRNPA2B1 (heterogeneous nuclear ribonucleoprotein A2/B1)
- PABPC1 (poly(A) binding protein cytoplasmic 1)
- FAM107B (family with sequence similarity 107 member B)
- PLOD2 (procollagen-lysine,2-oxoglutarate 5-dioxygenase 2)
- SOD2 (superoxide dismutase 2)
- IMMP2L (inner mitochondrial membrane peptidase subunit 2)
- EXT1 (exostosin glycosyltransferase 1)
- DCBLD2 (discoidin, CUB and LCCL domain containing 2)
- NPM1 (nucleophosmin 1)
- DSCAM (DS cell adhesion molecule)
- TBC1D8 (TBC1 domain family member 8)
- IGFBP3 (insulin like growth factor binding protein 3)
- RPS27A (ribosomal protein S27a)
- MCL1 (MCL1 apoptosis regulator, BCL2 family member)
- DOCK5 (dedicator of cytokinesis 5)
- POTEF (POTE ankyrin domain family member F)
- STC1 (stanniocalcin 1)
- ITGA2 (integrin subunit alpha 2)
- FLNB (filamin B)
- PKM (pyruvate kinase M1/2)
- PITPNC1 (phosphatidylinositol transfer protein cytoplasmic 1)
- NRIP1 (nuclear receptor interacting protein 1)
- MYH9 (myosin heavy chain 9)
- TOP2A (DNA topoisomerase II alpha)
- TNIP1 (TNFAIP3 interacting protein 1)
- EGFR (epidermal growth factor receptor)
- VCL (vinculin)
- OSMR (oncostatin M receptor)
- EEF2 (eukaryotic translation elongation factor 2)
- STAT1 (signal transducer and activator of transcription 1)
- DYNC1H1 (dynein cytoplasmic 1 heavy chain 1)
- PARD3 (par-3 family cell polarity regulator)
- CD44 (CD44 molecule (IN blood group))
- SLC35F3 (solute carrier family 35 member F3)
- LDHA (lactate dehydrogenase A)
- CSGALNACT1 (chondroitin sulfate N-acetylgalactosaminyltransferase 1)
- VIM (vimentin)
- ENO1 (enolase 1)
- CYP24A1 (cytochrome P450 family 24 subfamily A member 1)
- TFPI (tissue factor pathway inhibitor)
- KRT7 (keratin 7)
- ACTN4 (actinin alpha 4)
- GRB10 (growth factor receptor bound protein 10)
- HSP90B1 (heat shock protein 90 beta family member 1)
- SLC38A2 (solute carrier family 38 member 2)
- EIF4A1 (eukaryotic translation initiation factor 4A1)
- IGF1R (insulin like growth factor 1 receptor)
- ALDH1A1 (aldehyde dehydrogenase 1 family member A1)
- AGAP1 (ArfGAP with GTPase domain, ankyrin repeat and PH domain 1)
- MT1X (metallothionein 1X)
- NAV2 (neuron navigator 2)
- AUTS2 (activator of transcription and developmental regulator AUTS2)
- RPL4 (ribosomal protein L4)
- FMNL2 (formin like 2)
- BASP1 (brain abundant membrane attached signal protein 1)
- DDX60L (DExD/H-box 60 like)
- KLF7 (KLF transcription factor 7)
- GBE1 (1,4-alpha-glucan branching enzyme 1)
- PCBP2 (poly(rC) binding protein 2)
- EPAS1 (endothelial PAS domain protein 1)
- MYO10 (myosin X)
- CTNNA1 (catenin alpha 1)
- CMIP (c-Maf inducing protein)
- APP (amyloid beta precursor protein)
- CANX (calnexin)
- PDE8A (phosphodiesterase 8A)
- ZSWIM6 (zinc finger SWIM-type containing 6)
- SMURF2 (SMAD specific E3 ubiquitin protein ligase 2)
- GRAMD1B (GRAM domain containing 1B)
- ELL2 (elongation factor for RNA polymerase II 2)
- PTK2 (protein tyrosine kinase 2)
- LIMCH1 (LIM and calponin homology domains 1)
- LOC112694756 (uncharaterized LOC112694756)
- CALM2 (calmodulin 2)
- DDX5 (DEAD-box helicase 5)
- ALCAM (activated leukocyte cell adhesion molecule)
- AKAP13 (A-kinase anchoring protein 13)
- MAML3 (mastermind like transcriptional coactivator 3)
- AXL (AXL receptor tyrosine kinase)
- NAMPT (nicotinamide phosphoribosyltransferase)
